# Fumaric acid_SNU-423

Organism: Homo sapiens
Source: Harmonizome dataset Tahoe Therapeutics Tahoe 100M Perturbation Atlas
Set type: drug perturbation
Association: gene-drug perturbation associations by differential expression of gene following drug perturbation
Measurement: gene expression by RNA-seq

Fumaric acid perturbation in SNU-423 cell line (Tahoe Therapeutics)

Increased expression (100):
- MYH9 (myosin heavy chain 9)
- COL6A3 (collagen type VI alpha 3 chain)
- VEGFA (vascular endothelial growth factor A)
- EEF2 (eukaryotic translation elongation factor 2)
- HLA-B (major histocompatibility complex, class I, B)
- NAMPT (nicotinamide phosphoribosyltransferase)
- IGFN1 (immunoglobulin like and fibronectin type III domain containing 1)
- NONO (non-POU domain containing octamer binding)
- TNIP1 (TNFAIP3 interacting protein 1)
- ADM (adrenomedullin)
- UGCG (UDP-glucose ceramide glucosyltransferase)
- SPARC (secreted protein acidic and cysteine rich)
- NAV2 (neuron navigator 2)
- HLA-A (major histocompatibility complex, class I, A)
- ELL2 (elongation factor for RNA polymerase II 2)
- TMSB4X (thymosin beta 4 X-linked)
- SERPINE1 (serpin family E member 1)
- HNRNPA1 (heterogeneous nuclear ribonucleoprotein A1)
- CEP250 (centrosomal protein 250)
- OGA (O-GlcNAcase)
- MSN (moesin)
- PGK1 (phosphoglycerate kinase 1)
- ZNF292 (zinc finger protein 292)
- IGFBP3 (insulin like growth factor binding protein 3)
- ANLN (anillin, actin binding protein)
- AKAP12 (A-kinase anchoring protein 12)
- PTMA (prothymosin alpha)
- BNIP3 (BCL2 interacting protein 3)
- HSP90AB1 (heat shock protein 90 alpha family class B member 1)
- BASP1 (brain abundant membrane attached signal protein 1)
- EEF1A1 (eukaryotic translation elongation factor 1 alpha 1)
- EEF1G (eukaryotic translation elongation factor 1 gamma)
- SRRM2 (serine/arginine repetitive matrix 2)
- SMAD3 (SMAD family member 3)
- ATP13A3 (ATPase 13A3)
- FTH1 (ferritin heavy chain 1)
- NUMA1 (nuclear mitotic apparatus protein 1)
- TENT5A (terminal nucleotidyltransferase 5A)
- SDC4 (syndecan 4)
- TOP2A (DNA topoisomerase II alpha)
- HLA-C (major histocompatibility complex, class I, C)
- DENND5A (DENN domain containing 5A)
- HNRNPU (heterogeneous nuclear ribonucleoprotein U)
- CENPF (centromere protein F)
- AFDN (afadin, adherens junction formation factor)
- ZMIZ1 (zinc finger MIZ-type containing 1)
- RPL3 (ribosomal protein L3)
- NDRG1 (N-myc downstream regulated 1)
- SFTPA2 (surfactant protein A2)
- APP (amyloid beta precursor protein)
- FLNA (filamin A)
- LOC112694756 (uncharaterized LOC112694756)
- RBPJ (recombination signal binding protein for immunoglobulin kappa J region)
- TRIO (trio Rho guanine nucleotide exchange factor)
- AMPD3 (adenosine monophosphate deaminase 3)
- YBX3 (Y-box binding protein 3)
- PRRC2C (proline rich coiled-coil 2C)
- BHLHE40 (basic helix-loop-helix family member e40)
- RAI1 (retinoic acid induced 1)
- HELZ (helicase with zinc finger)
- P4HA1 (prolyl 4-hydroxylase subunit alpha 1)
- SET (SET nuclear proto-oncogene)
- MKI67 (marker of proliferation Ki-67)
- B2M (beta-2-microglobulin)
- UBA6 (ubiquitin like modifier activating enzyme 6)
- RAB6A (RAB6A, member RAS oncogene family)
- NFKBIZ (NFKB inhibitor zeta)
- YBX1 (Y-box binding protein 1)
- MXI1 (MAX interactor 1, dimerization protein)
- COL1A2 (collagen type I alpha 2 chain)
- PFKP (phosphofructokinase, platelet)
- KPNB1 (karyopherin subunit beta 1)
- WDFY1 (WD repeat and FYVE domain containing 1)
- MLPH (melanophilin)
- EIF4B (eukaryotic translation initiation factor 4B)
- HNRNPA2B1 (heterogeneous nuclear ribonucleoprotein A2/B1)
- EIF4H (eukaryotic translation initiation factor 4H)
- OPTN (optineurin)
- APLP2 (amyloid beta precursor like protein 2)
- SPTBN1 (spectrin beta, non-erythrocytic 1)
- CADM1 (cell adhesion molecule 1)
- RPL4 (ribosomal protein L4)
- ITGB1 (integrin subunit beta 1)
- KIRREL1 (kirre like nephrin family adhesion molecule 1)
- AHDC1 (AT-hook DNA binding motif containing 1)
- ARRDC3 (arrestin domain containing 3)
- TMSB10 (thymosin beta 10)
- FOSL1 (FOS like 1, AP-1 transcription factor subunit)
- CNBP (CCHC-type zinc finger nucleic acid binding protein)
- NPM1 (nucleophosmin 1)
- WSB1 (WD repeat and SOCS box containing 1)
- ABCA1 (ATP binding cassette subfamily A member 1)
- STC1 (stanniocalcin 1)
- YWHAG (tyrosine 3-monooxygenase/tryptophan 5-monooxygenase activation protein gamma)
- PLAUR (plasminogen activator, urokinase receptor)
- RPL23 (ribosomal protein L23)
- ITPR3 (inositol 1,4,5-trisphosphate receptor type 3)
- ESYT2 (extended synaptotagmin 2)
- SLC2A1 (solute carrier family 2 member 1)
- PPARD (peroxisome proliferator activated receptor delta)

Decreased expression (100):
- GAPDH (glyceraldehyde-3-phosphate dehydrogenase)
- HSPA5 (heat shock protein family A (Hsp70) member 5)
- VCL (vinculin)
- IQCJ-SCHIP1 (IQCJ-SCHIP1 readthrough)
- ZSWIM6 (zinc finger SWIM-type containing 6)
- HMGA2 (high mobility group AT-hook 2)
- IER3 (immediate early response 3)
- INTS6 (integrator complex subunit 6)
- KCNMA1 (potassium calcium-activated channel subfamily M alpha 1)
- MAGI2 (membrane associated guanylate kinase, WW and PDZ domain containing 2)
- SOD2 (superoxide dismutase 2)
- HDAC9 (histone deacetylase 9)
- FRMD4A (FERM domain containing 4A)
- SLC38A2 (solute carrier family 38 member 2)
- EXT1 (exostosin glycosyltransferase 1)
- HSP90B1 (heat shock protein 90 beta family member 1)
- BICC1 (BicC family RNA binding protein 1)
- GLIS3 (GLIS family zinc finger 3)
- GOLGB1 (golgin B1)
- NABP1 (nucleic acid binding protein 1)
- CANX (calnexin)
- FTL (ferritin light chain)
- FN1 (fibronectin 1)
- PALLD (palladin, cytoskeletal associated protein)
- DIAPH2 (diaphanous related formin 2)
- GBE1 (1,4-alpha-glucan branching enzyme 1)
- MAP4 (microtubule associated protein 4)
- KYNU (kynureninase)
- ATXN1 (ataxin 1)
- RBMS3 (RNA binding motif single stranded interacting protein 3)
- ABL2 (ABL proto-oncogene 2, non-receptor tyrosine kinase)
- ZBTB20 (zinc finger and BTB domain containing 20)
- IMMP2L (inner mitochondrial membrane peptidase subunit 2)
- RAB7A (RAB7A, member RAS oncogene family)
- CD44 (CD44 molecule (IN blood group))
- VMP1 (vacuole membrane protein 1)
- PNRC1 (proline rich nuclear receptor coactivator 1)
- SMYD3 (SET and MYND domain containing 3)
- IL1RAPL1 (interleukin 1 receptor accessory protein like 1)
- FNIP1 (folliculin interacting protein 1)
- C6orf62 (chromosome 6 open reading frame 62)
- HSP90AA1 (heat shock protein 90 alpha family class A member 1)
- IARS1 (isoleucyl-tRNA synthetase 1)
- BPTF (bromodomain PHD finger transcription factor)
- MBD5 (methyl-CpG binding domain protein 5)
- HERC4 (HECT and RLD domain containing E3 ubiquitin protein ligase 4)
- GPC6 (glypican 6)
- IFI16 (interferon gamma inducible protein 16)
- RPS23 (ribosomal protein S23)
- PTPRK (protein tyrosine phosphatase receptor type K)
- UBC (ubiquitin C)
- GNB1 (G protein subunit beta 1)
- TANC2 (tetratricopeptide repeat, ankyrin repeat and coiled-coil containing 2)
- DCBLD2 (discoidin, CUB and LCCL domain containing 2)
- CDH13 (cadherin 13)
- MAP1B (microtubule associated protein 1B)
- AHNAK (AHNAK nucleoprotein)
- FBXL7 (F-box and leucine rich repeat protein 7)
- SQSTM1 (sequestosome 1)
- ITGA2 (integrin subunit alpha 2)
- CTNNA1 (catenin alpha 1)
- RHOBTB3 (Rho related BTB domain containing 3)
- NCOA7 (nuclear receptor coactivator 7)
- PDLIM5 (PDZ and LIM domain 5)
- SMURF2 (SMAD specific E3 ubiquitin protein ligase 2)
- RTN3 (reticulon 3)
- PHF3 (PHD finger protein 3)
- PARP14 (poly(ADP-ribose) polymerase family member 14)
- ANXA2 (annexin A2)
- SHOC2 (SHOC2 leucine rich repeat scaffold protein)
- EGFR (epidermal growth factor receptor)
- JMJD1C (jumonji domain containing 1C)
- ASPH (aspartate beta-hydroxylase)
- PDE4D (phosphodiesterase 4D)
- FRMPD4 (FERM and PDZ domain containing 4)
- EPAS1 (endothelial PAS domain protein 1)
- TMEM263 (transmembrane protein 263)
- TMEM132D (transmembrane protein 132D)
- RND3 (Rho family GTPase 3)
- SLC4A7 (solute carrier family 4 member 7)
- WASF2 (WASP family member 2)
- CDK13 (cyclin dependent kinase 13)
- PLIN2 (perilipin 2)
- IQGAP1 (IQ motif containing GTPase activating protein 1)
- GOPC (golgi associated PDZ and coiled-coil motif containing)
- ATP2B1 (ATPase plasma membrane Ca2+ transporting 1)
- EHBP1 (EH domain binding protein 1)
- PHLDA1 (pleckstrin homology like domain family A member 1)
- ANKRD1 (ankyrin repeat domain 1)
- GLIPR1 (GLI pathogenesis related 1)
- VTI1A (vesicle transport through interaction with t-SNAREs 1A)
- TBCA (tubulin folding cofactor A)
- RASAL2 (RAS protein activator like 2)
- ARIH1 (ariadne RBR E3 ubiquitin protein ligase 1)
- SDK1 (sidekick cell adhesion molecule 1)
- ZBTB38 (zinc finger and BTB domain containing 38)
- MARCHF1 (membrane associated ring-CH-type finger 1)
- RIGI (RNA sensor RIG-I)
- TAOK1 (TAO kinase 1)
- BTBD9 (BTB domain containing 9)
